Organism: Homo sapiens
Source: Harmonizome dataset CM4AI KOLF21J CRISPRi Gene Perturbation Atlas
Set type: gene perturbation
Association: gene-gene perturbation associations by differential expression of gene A following perturbation of gene B
Measurement: gene expression by RNA-seq

Increased expression (233):
OXCT2, LGALS9, COXFA4L2, GLYCTK, CSTA, HCN2, ZNF784, KCNT1, C2CD4D, ZNF597, ABCA10, LHX6, ANKRD34A, TUBB1, OXER1, MBLAC1, CETP, VWA5B2, ADAMTS9, ASB2, DEUP1, CIMAP2, SMTNL2, SLC67A1, GBA1,
MPIG6B, PCDHB6, WNT3A, SMIM31, CILP, RAX, PPBP, CD1D, CD1C, RNF17, UBE2L5, PLEKHG7, SELPLG, CSRP3, HTR6, GLYATL1B, H3C3, SERPINA10, FCGR1A, MINDY4B, ZDHHC5, SLC4A9, C1orf141, TDRD9, TMEM74,
CRIP1, NPIPA7, BRICD5, CRYGN, ACOT12, CORO6, GNAT2, B3GALT2, SCRG1, SLC25A41, MEI1, TMSB15C, MSN, DNAAF19, FAM221B, RAPSN, NCKAP1L, GSG1, GUCY2D, ALX3, OSTN, MS4A5, MMD2, COX8C, LRRC72,
DDTL, UTS2, TSPO2, BARX1, H1-6, MAGIX, SMTNL1, RHCG, RD3, OR2T8, ACSL5, TMEM40, VWA3B, GRAP, POMC, PRRC1, TACR2, CCR9, ISM2, PVRIG, MAJIN, FAM153A, SCARA5, PIGX, LOX,
SIX3, TMEM212, DDX43, PYDC1, THPO, SPDYC, CCDC9B, SMIM41, ESR1, MC1R, DNAI7, TMEM235, GAS6, CPLANE2, HMGCLL1, RASSF6, UNC93B1, RAD51AP2, PKHD1L1, CDHR4, ITSN1, CKAP2, MAB21L2, POU2AF1, KIF3C,
ENTPD2, LMOD2, CDC20B, CLDN34, ALAS2, PDCL2, MYF5, ARHGAP20, MRLN, PHLDA1, RAB40C, TTLL12, EDN1, EXTL1, NEDD9, IL19, ZNF843, EFCAB12, MSMP, ERVV-2, RASA4, IL25, AOC2, ADAM12, WNT4,
SORBS2, ZNF836, AAAS, EFCC1, ITGB7, RIPPLY2, SCNN1D, NR5A1, OTOP1, INSM1, PRTN3, SLC38A8, AKR7A3, CD24, UPK1A, LRRC36, ERAP2, LANCL3, ASGR2, PADI6, SLX1A, MRC1, RBP4, PSMA8, SNTN,
CHRDL2, RAB7B, NR4A3, CACNG3, PCDHGA11, WAS, METTL21C, TOR2A, OR5A1, LEP, ZFR, CENPM, CD226, CD86, TRPM1, FGF16, CHRM1, MYO1A, FUT6, PSORS1C2, SLC7A9, PRSS53, PRSS56, MAGEB17, LCP2,
LAMP3, EPN3, BEX3, MTG1, SULT2B1, SALL4, ZNF500, TMSB4X, MTIF3, TTI2, ZNF775, PREP, USP14, ABCA1, ZNF256, PSMD8, KCP, MRPS18A, NOS3, HEY2, SPATA24, CLN5, RAVER2, CLHC1, GCLM,
USP9X, SRP19, MAP2K5-DT, MYRIP, SYBU, CSTF2, TYW1B, CAB39

Decreased expression (106):
ALG10, SP2, ZMYM1, KLHL17, TMBIM1, DIO1, DIO2, MOGAT3, RGPD1, JDP2, DRP2, REPS1, MYL7, NMUR1, ABCA2, CYSRT1, GRM1, FXYD5, KAT2B, NUMB, C11orf86, MID2, CC2D2B, MARCHF9, MATCAP2,
FMC1, RUSF1, NFIA, TUBGCP3, CATSPERB, RBM44, TMEM234, LINC02983, SLC5A9, SLC5A6, ADCK5, LSM1, PDLIM2, OSBPL7, CFAP90, OCIAD2, ASAP1, SMAD2, SPATA13, OR56A4, MOK, LHX8, KLF5, LHFPL5, OCA2,
PROS1, ABCB1, SCT, BAHCC1, CCDC183, GLT8D1, CABP1, TMPRSS13, ATP6V0D1, SYT4, CACNA2D2, GALNT11, SULT1C4, PCSK2, EBF1, NUTM2F, CCNA1, CSPG4, AZIN2, PLA2G4B, BNC2, CHD9, TMEM114, NSMAF, AGAP1,
SERHL2, PIK3AP1, SNX24, FAM13A, ZNF800, UBE2G2, DNER, ERBB4, AREL1, NCEH1, MLLT6, MAMDC2, USP5, SGPP1, ARHGAP17, SH3GL3, TBC1D16, EWSR1, CUL2, GOLGA7, MGARP, MFNG, TRIM72, EFEMP2, ZNF624,
ZIC1, CYP39A1, ARHGDIA, LRRC58, LAMTOR5, EZH1

Gene list: DES
desmin. This gene encodes a muscle-specific class III intermediate filament. Homopolymers of this protein form a stable intracytoplasmic filamentous network connecting myofibrils to each other and to the plasma membrane. Mutations in this gene are associated with desmin-related myopathy, a familial cardiac and skeletal myopathy (CSM), and with distal myopathies. [provided by RefSeq, Jul 2008] (NCBI Entrez Gene Database, 1674)
